BRD-K16496880
Homo sapiens, Harmonizome dataset LINCS L1000 CMAP Chemical Perturbation Consensus Signatures

Set type: small molecule perturbation
Association: gene-small molecule associations by differential expression of gene following small molecule perturbation
Measurement: gene expression by L1000 assay

Increased expression (283):
PRELID3A, PDIA5, CHRNB1, NMB, MYL7, FER, RFC2, ATF3, SLC9D1, LRRC42, WDR48, KCNA4, DNAJC22, TPPP, RAB11FIP1, ANKRD1, UBE2V1, CD177, NFKBIA, POM121, RPL9, MYO5C, CAMKMT, TMBIM1, OPTN,
RPL27, CCDC92, AGTPBP1, SCAND2P, TWF2, PALLD, AVPI1, NT5C2, MAFF, ABAT, GADD45G, VAMP8, BCL2L11, MXI1, SORD, COCH, AMDHD2, NUBPL, CDKN2B, TSPAN31, NR4A3, PDIA2, MARCHF2, MPI, CDKN1C,
RAB32, PARN, MEF2A, STX12, STX7, ZNF556, MANF, B4GALT4, OSGIN1, ANKRD26, CRLF1, TRIP4, KDELR3, BAG1, NFKBIL1, PHYHIP, CD55, OSBPL9, THAP3, PTCRA, IQCK, RRAGD, SH3GLB1, ADCK2, APOO,
CRYZL1, KCNIP2, RPS27, LRRC23, MVD, RPS13, SST, CYTH3, ERCC1, SLC17A5, MBD5, VPS26C, LEF1, TRMO, CTSS, PDK1, MYH6, SNCAIP, NFKBIE, FAM107A, ADGRG1, ZBTB25, BTN2A3P, SIK1, SLC50A1,
DNAJC1, TSPAN3, METRN, LRRN3, PFKFB2, VILL, TSC22D1, TFDP2, ROM1, GNS, SACK1E, UEVLD, RAB20, NSMCE4A, GPR135, CREM, DIO3, PRCP, PEAK1, PPARG, IRAK4, MR1, EPM2A, TMEM62, TBX2,
SLA, GSDMD, NDUFAF1, NHEJ1, SLC18A3, MYBPC3, COQ3, SRR, RPL41, GMCL1, NSUN3, RPS14, PLCH2, POF1B, HS1BP3, DHRS11, DSTN, MNS1, IER3, PSD, SEC61A2, KRCC1, OR7E14P, GUF1, REXO5,
DAP3, HOXB13, RPS6KA3, IER3IP1, TSPAN8, RHEBP1, CHMP1B, PAQR4, RPLP1, RPL7A, LARGE1, H2AZ2, LIAS, CTNS, TTC39A, RSU1, SNAPC1, LRIG1, PSAP, LRRC1, TBL2, CDS2, LMBRD1, NUDT4, GLP1R,
CCN6, TFG, RGS2, AGK, SIAH1, ATP6V0A2, LCMT1, ZNF91, AP1S2, CCSER2, SIT1, SAT1, ADPRM, APH1B, SOX2, GPD1L, LRRFIP2, ADCY2, STK38L, ZBTB39, PDE1B, KRT3, PLEKHA1, SPCS3, ARFIP2,
ZNF493, TNFRSF14, PRKCG, B3GNT3, ATF7IP2, TSLIG2, GALNT12, TINF2, RPS27A, RBM17, CDH22, RAB9A, PLPP1, CLDN15, UNC45A, S100A3, IGF2-AS, PDCD4, PARD6A, PNLIPRP1, HES1, TASP1, PDK3, ABITRAM, TOP6BL,
AGPAT4, SULT1A1, TESK2, SRP14, LMX1B, NOS3, SERGEF, KLK14, GJB1, FGF6, PLTP, SOD2, RNF170, LMCD1, CHRNA3, GMDS, PLXNA3, ACOT9, SLC4A4, DOK4, PALM, CPLX2, MAD2L1BP, DNASE2, SPACA9,
TFF1, OSTF1, MOAP1, RHOB, BRAF, SCRG1, PAPSS1, ALDH3B1, SLC7A8, PJA1, CLN5, COX7A2L, PLCD1, RPL23A, P2RX4, STAM, ITPA, ASCL1, HERPUD1, RPS29, B3GNT4, STYXL1, COPZ2, DYRK3, RABAC1,
CETN2, RRAS, LPCAT3, MSL3, OGFOD2, CCS, TAPBPL, SLC44A4

Decreased expression (312):
SUPT16H, MMP27, DDX41, LPAL2, PRCC, LATS1, LINC00588, GABRA4, FGF4, HS3ST3A1, GGA3, HNRNPH1, KLHL29, TMEM39B, GDF3, ARID1A, CYP3A7, CAMK1G, RAD54L2, SF3B4, USP10, TNIP3, RBM26, FCN2, NPVF,
SLCO1B1, RBM25, GTSE1, GRM7, USP22, CHD2, FOXN2, TULP2, DNMT3B, KIF13A, LECT2, PRR14L, FAF2, PSG9, HELZ, DPPA4, CCDC198, CUL5, ANGPTL3, FOXI1, BTBD18, DGCR8, POLR1B, FAM193B, PTPRK,
XAF1, BCOR, TRIM45, MED13, RIPOR2, CDC42EP3, FOXM1, PTPN13, POU5F1B, EIF3B, RANBP17, IRAK3, COL4A3, BRD4, RASA1, SLC2A2, PRPF3, CBX5, SF3A3, SPP2, SNX19, KMT2B, ITIH3, CHST4, SETD1B,
COL1A2, LRTM1, TAS2R3, CSE1L, CYP39A1, GYS2, L1TD1, RFX7, GSE1, SH2B1, NUP153, STK10, KPNA2, NUP50, ZNF335, SPTLC3, PCDH11X, ATP5ME, LPA, PRKAR1A, CRHBP, PSG6, PPP4R1, ZNF280B, COL6A3,
GP6, IFNA21, KIRREL1, TRIM10, HABP2, NANOG, OXTR, RAD21, CYP4A11, PSME3, MAP3K9, CNOT6, TRPM2, AP5M1, MRM2, NID1, SIKE1, EDC4, IFNA1, ZBTB24, LUC7L3, RNF43, ARIH2, NTNG1, NPLOC4,
HNRNPA2B1, COL1A1, UBTF, SIGLEC1, TNP2, FOXL2, NUP214, MECP2, CFAP68, LGALS13, SF3A2, PRKCE, LPCAT1, PSG3, CSNK2B, ALDH8A1, LAG3, CAMSAP2, GSK3A, DENR, ZNF208, PPFIBP1, PPP4R2, NMU, MED15,
UBE2C, ADH6, ATG10, SLCO1B3, TROAP, FGF14, COL3A1, CYP1A2, TSPAN5, EXT1, KNL1, PI4KB, THY1, CABIN1, SPG7, OPN1SW, PRKAB2, RPRD2, APOF, RAC1, SEC14L1P1, NUP42, TBCD, TLN1, CACNA2D1,
F2RL3, AFM, CELF1, CENPA, ZNF480, DEPDC1, PDZRN4, DKC1, TERF1, PCGF3, ZNF410, SLITRK3, AMMECR1, CBX3, LMNB1, CRABP2, HAO1, LARP4, METTL17, POLR2J4, OTUD4, UTF1, RPA4, CCL16, NHLRC2,
ZNF268, ASIC2, CCNF, GGT1, RBM8A, GGTLC1, USP21, APOBR, UPB1, IL3, MAT2A, HERC4, CROCCP3, CENPT, HGS, KCNMA1, ANP32E, FAM169A, RPS6KA6, RIC3, MYO1F, RBL2, GRIA3, AP2M1, PA2G4,
PTK2B, FGF12, PDPR, SMARCB1, ZMPSTE24, CYP2A6, ARSJ, COL7A1, CAPZA1, DNASE1L3, GBF1, IFNA2, TRPV5, INTS1, FHOD1, ZNF492, TYMS, PSG5, PRR16, CSN3, PLXNA1, SH2D4A, ZNF214, POU5F1P3, RHOBTB3,
PRPF6, ITIH4, RBFOX2, GRK3, ZNF500, PRKG1, USP27X, ZNF146, TNFRSF8, EVC, ZGPAT, LINC01278, CETP, ZNF41, ACSL4, DAZL, DCAF4, PRRC2A, EPB41L5, HMGB3, CHRM3, ZNF780B, TMEM120B, SENP5, KCNH1,
PRL, TRA2B, CIT, ENG, INTS15, PPP2R3A, AGTR1, CCDC47, H2BC12, WWC3, AREL1, RUNX3, MYH15, CLCA2, NRXN3, TPX2, CTCF, MMP2, REST, CFHR4, ZKSCAN8, FSCN3, CHD4, TRPC5, DLG2,
PGPEP1, OR2C1, POU2F3, NPHP1, GREM1, RBPMS, GRM8, S100PBP, ICE1, GOLGA8H, MICALL2, RBM42
